Organism: Mus musculus
Source: Enrichr library Drug Perturbations from GEO
Set type: genes differentially expressed after treatment with a drug or compound
Resource: http://www.ncbi.nlm.nih.gov/geo/

Up-regulated or higher (210):
Acot9, Adgrf1, Adm, AI747448, Ak4, Akap13, Aldh1a3, Alpi, Alpk1, Anxa1, Aqp8, Arl14, Tat, Atp8a1, B3galt5, Batf2, BC021614, BC025446, Bglap3, Bmp8b, Btnl2, C3, Capg, Capn2, Capn5,
Ccdc122, Ccl3, Ccl8, Cd14, Cd177, Cers3, Clca1, Clca2, Clca4a, Cldn9, Cxcl2, Cxcl9, Cxcr2, Cyp2c66, Cyp51, Dapp1, Dcp2, Dgat2, Dhrs9, Duox2, Duoxa2, Edn3, Eeig2, Epha2, Epop,
Esyt1, Fdft1, Fdps, Fer1l4, Frmd3, Fyb2, Gata3, Gbp2, Gch1, Gm12250, Gm14137, Gna14, Gnal, Grhl3, Gsap, Gvin2, Hbegf, Herc6, Hif1a, Hk2, Hmgcr, Hmgcs1, Hoxa7, Hp, Hsd17b7,
Ido1, Ifit2, Iigp1b, Ikzf2, Il1a, Il1b, Il33, Il4ra, Il5ra, Insig1, Irgm2, Itgav, Itgb6, Kcnk6, Krtap13, Lcn2, Ldlr, Lgals2, Lrg1, Lrp8, Lss, Ly6a, Ly6c1, Ly6d, Ly6f,
Ly6m, Mad2l1bp, Mal, Lpcat4, Mboat2, Mcpt1, Mcpt2, Mfsd2a, Mideas, Mmp13, Mmp7, Mov10, Ms4a10, Msmo1, Muc4, Mvd, Mybl2, Myl7, Myof, Myot, Myrfl, Nipal2, Nos2, Nox1, Nt5c1a, Oas3,
Osmr, Pals2, Paqr8, Pcsk9, Pde11a, Pgap1, Pitx2, Pla2g2a, Pla2g3, Pla2g5, Plac8, Plaur, Plek2, Plekhn1, Pmepa1, Prdm1, Prrg4, Prss22, Prss27, Psmb8, Ptk6, Ptprh, R3hdml, Rab32, Ranbp17,
Rbp1, Rdh16, Rdh9, Reg3b, Reg4, Retnlb, Retnlg, Rilpl2, Ripk3, Rnf152, Rrm2, S100a14, S100a8, S100a9, Saa3, Sema7a, Serpina3n, Skil, Slc16a3, Gda, Slc26a1, Slc37a2, Slc4a11, Slc7a11, Slc7a5,
Slfn4, Slpi, Smox, Smpdl3b, Snora33, Snora61, Snora73a, Snora73b, Snord118, Socs3, Sqle, St3gal5, Sulf2, Tap1, Tfrc, Tgm2, Tgtp1, Tifa, Tmem181c-ps, Tnf, Tnfrsf1b, Tnfsf9, Tnip3, Trex2, Trim15,
Trim29, Trim40, Trim6, Vsig1, Wfdc17, Wfdc18, Ypel2, Zbp1, Zc3h12a

Down-regulated or lower (390):
Nudt10, Cnn1, Thbs4, 2310079G19Rik, Col8a1, Adh1, Slc15a1, Aadac, Acta2, Igkv10-96, Stmn2, Clps, Gm3002, Igfbp3, Hottip, Actg2, Sdc2, Cpm, Hexb, Adamdec1, Cubn, Rnf212, Cdo1, Gatm, Mmrn1,
Pou2af2, Glt1d1, Pcp4, Retsat, Atp2b4, Prkar2b, Rgs17, Sp140, Spib, Cyp2e1, Vmn1r100, Retnla, AA987161, Fut9, Ephx1, Cfd, Pcsk1, Sparcl1, Txndc16, Gm4724, Hoxb13, Klb, Igkv4-80, Dcbld2, Slc6a4,
Ldlrad3, Gm20852, Slc25a23, Dab1, Sun2, Fah, Gal, Adipoq, Sly, Gm20747, Bmp4, Lifr, Vip, Vmn1r158, Tspan33, Ssty1, Meis2, Gm20806, Gm20865, Ces2g, Wfdc2, Egfbp2, Agr3, Rgs5, Grin3a,
Chga, Gm2a, Hoxd13, Etv1, Ambp, Npy1r, Gnat3, Arhgap20, Gmpr, Iapp, Ugt2b5, Cd36, Sycn, Retreg1, Gnao1, Vmn1r155, Ghr, Cyp3a44, Ldb2, Kcnip4, Vmn2r43, Aoc3, Scn7a, Otc, Zfp931,
Zfp617, Pik3cg, Gm20809, Golm2, Myo3a, Homer2, Maob, Thap2, Cdk6, Tspan18, Tm4sf4, Timp2, Zfp455, Plekhh2, Cd59a, Nrep, Armh4, Lpl, Nmu, Prxl2a, Gm20854, Gm20917, Snord115, Aqp1, AB010352,
Gm1123, Trf, Vmn1r157, Mkx, Mfap3l, Strip2, Cacna1h, Vmn1r152, Igha, Trpm5, Cyp2f2, Sval1, S100g, Ugt2b35, Capsl, Sult1c2, Ssbp2, Ceacam10, Ighg3, Hao2, Vmn1r246, Resp18, Igfbp7, Ces1d, Ace2,
Clip3, Rgs13, Efna3, Cyp3a11, Calb2, Nrn1, Zfp229, Vkorc1, Tbc1d19, Pcp4l1, Prss23, Glp1r, Ebf1, Ccn3, Cav1, Abi3bp, St6gal1, Nherf2, Igkv8-30, Lrat, Rbp4, Timp3, Prnp, St3gal4, Mup6,
Slc16a7, Fam171b, Calcrl, Snap25, Gm20831, Clic6, Rgs1, Cc2d2a, Pm20d1, Naaladl1, Vmn1r132, Gm14305, Tmem47, Rtn1, Cabcoco1, Mylip, Dpt, Creg1, Tgm3, Cyria, Chrna3, Igkv4-70, Cped1, Nxpe2, Ppargc1a,
Gvin4, Pcsk2, Cyp2c68, Klk1b21, Rassf9, Ms4a5, Itih2, Sis, Defb40, Eno3, Igkv6-23, Igkv4-68, Igkc, Igkj1, Boc, Smo, Sstr1, Ndn, Large1, Igkv4-59, Lbh, Sncg, Abcc2, Defb37, Ccdc198,
Vmn1r93, Sorbs2, Ctse, Mustn1, Vmn1r142, 2010106E10Rik, Retn, Fabp7, Atp12a, Tppp3, Vmn2r35, Igk-V28, Srsy, Rit2, Mmd, Pde3b, H3c4, Itga1, Slc16a12, Cldn8, Ssty2, Ca8, Igkv6-15, H2ac6, Nrp2,
Zfp1008, Tph1, Cdh5, Slc16a2, Emcn, Greb1l, Scg3, Slc15a2, Zfp72, Slc13a1, Vat1l, Crip2, Slc30a10, Cd200l1, Edn1, Vmn1r143, Gstt1, Gbe1, Plppr5, Sst, Gvin1, Mptx1, Ces1g, Cimap1b, Timp4,
Slc7a8, Ccl6, Gm14403, Fxyd1, Klk1b4, Bche, Ighv3-6, Ighv1-26, Zfp960, 4930555G01Rik, Ogn, Zfp971, Stox2, Cyp2d12, LOC433053, Adgrl4, Gvin-ps3, Cps1, Reg3a, Fndc5, Ncam2, Gucy1a1, Iglc3, Tmem35a, Gm10033,
Hoxd10, Bex1, Ighv1-72, Syt1, Gm14430, Casp14, Marveld1, Pdlim3, Jchain, Vmn2r33, Cyp4b1, Tagln, Prelp, Gm14434, Hck, Catspere2, Gm10670, Nnat, Hspb6, B3galt2, Tspan2, Tmem267, Angptl2, Pik3r5, Plbd1,
Vmn1r-ps79, Prlr, Zfp677, Tinag, Tceal1, Ugt2b36, Cyp2c67, Smpx, Vmn2r51, Myl9, Vmn1r139, Vmn1r149, Wnt5a, Lpo, Aspn, Ca3, Klk1, Insl5, Angptl4, Sh2d7, Agt, Vipr2, Gm20815, Snord116, Igkv9-120,
Tmem45a, Sgce, Trim38, Popdc1, Postn, Bmp3, Rnf32, Cyp3a59, Fxyd4, Fhl1, Traf1, Kcnmb1, Dgkg, B3gnt6, Igkv1-135, Agmo, Gm14326, Jam2, Rbms3, Igk-V1, Ppara, Tfpi, Acsm3, Fabp4, Grp,
Etv5, Cacna2d1, Antxr1, Vmn1r114, Foxp2, Cbr3, Slc34a2, Cpb2, Enpp2, Des, Kit, Tspan6, Hpgds, Dpp4, Pln

Set: l-arginine 6322 mouse GSE34874 sample 3214
Study: GSE34874
